CPC005 VCAP 24H-fludrocortisone acetate-10.0
Homo sapiens, Enrichr library LINCS L1000 Chem Pert

Set type: genes differentially expressed after treatment with a drug or compound
Resource: https://clue.io/

Up-regulated or higher (14):
ABCC6 ADAP1 ADGRG1 ATP6V0E1 ATXN2L CCDC144A CDH6 EPS15 KLK10 LGI1 MTMR8 NCKAP1 RREB1 SLC26A1

Down-regulated or lower (15):
APBB2, B4GALT7, BMP2K, BNC2, CDC14B, CDT1, COPS8, ENPP1, HLA-DRA, HSPA1A, RECK, ZNF783, ZNF79, ZNHIT2, ZNHIT6
